Hydroxyurea-59 mg/kg in Saline-Rat-Liver-5d
Rattus norvegicus, Enrichr library DrugMatrix

Set type: genes differentially expressed in rat or human cells and tissues after a compound
Resource: https://ntp.niehs.nih.gov/drugmatrix/

Up-regulated or higher (281):
A2m Abhd14b Acaa1b Acly Acsl4 Adam10 Adh1c Adh4 Adora1 Adra2b Agxt2 Ak3 Akap4 Akr1c14 Akr1d1 Alas1 Alas2 Alb Aldh3a2 Aldh6a1 Amacr Amfr Anapc11 Ankrd46 Aox1
Apcs Apoa1 Apoa2 Arf5 Arg1 Asgr1 Aspg Tat Atp5f1a B3gnt7 Bcas2 Bckdhb Bet1 Bkgd Bri3 Btf3 C13h1orf115 C3 C4bpa C4bpb C9 Ca3 Ccl22 Ccng1 Cd302
Cdc45 Cdo1 Ces1c CES5 Cfi Chmp5 Chpt1 Clec4f Clic2 Cnn3 Comt Cops9 Cpq Cstb Ctsc Cyb5a Cyp1a2 Cyp2c11 Cyp2c6 Cyp2e1 Cyp3a9 Cyp51 Cyp7a1 Dhrs1 Dmgdh
Uox Dpys Dsp Dstn Dusp7 Ebpl Ece1 Echs1 Eci3 Eef1b2 Epcam Ephx2 Etfb Exosc4 Fasn Fbp1 Fcgrt Fdft1 Fgb Fh Fmo5 Ftcd Fth1 Furin Gc
Gclm Gdi2 Ghdc Glod5 Gne Gnmt Gnpnat1 Grpel1 Gsta2 Gstm1 Gsta3 Gys2 Hacl1 Hadh Hal Havcr1 Herpud1 Hmgcr Hmgcs1 Hnrnpm Hpn Hsd17b10 Hsd17b2 Hsd17b6 Hspa8 Hspb8
Hspe1 Ibsp Icam1 Idi1 Il33 Ilk Inmt Isca2 Itih3 Itih4 Ivd Jade1 Katnbl1 Kcna2 Lamtor2 Lcat Lipc Ltap1 Luc7l2 Macrod1 Manf Map2k5 Mapk14 Mat1a Mgat2
Mgat4b Mpc1 Mpst Mrps5 Msmo1 Mst1 Mtarc1 Mtarc2 Mtch2 Mtpn Mvd Myd88 Ndufb7 Ndufv2 Nedd8 Nme2 Nr2f6 Nrbp2 Nupr1 Oaf Orm1 P4hb Pabir1 Pacc1 Pck1
Pdia3 Pdia4 Peli1 Pemt Perp Pex19 Pfdn2 Pfdn5 Pgrmc1 Phb2 Pmvk Polr2i Popdc2 Ppp1cc Ppp3cb Prdx1 Prdx4 Prph Psma6 Psmb4 Psmb7 Psmd6 Ptgr1 Pyroxd2 Rai14
Rarres2 Rbis Rdh7 Reep6 Retsat RGD1564906 RGD1565157 Rida Rnf10 Rpl23 Rpl32 Rpl39 Rps17 Rpsa Rrp7a Sar1b Scn4a Scp2 Sdc2 Sec11a Sec22b Selenow Serf2 Serp1 Serpina10
Shmt2 Slc17a5 Slc25a10 Slc25a20 Slc27a2 Slc2a2 Slc37a4 Slc38a3 Slc6a18 Slco1a1 Smad5 Smim14 Snrnp25 Snrpel1 Snx5 Sod1 Spon2 Srd5a2 Ssr3 Stbd1 Stk38 Sub1 Sult1b1 SULT1C1 Sult1e1
Sult2a1 Swi5 Tacr1 Tbca Thada Timm23 Tm4sf4 Tmem205 Tmem218 Tmem248 Tmem38b Tnfsf12 Tpt1 Tram1 Trir Tspan12 Tuba1b Ube2b Ubl4a Ufsp2 Ugdh Ugp2 Ugt2b15 Upb1 Uqcrh
Urah Vps29 Vps51 Ybx3 Yipf5

Down-regulated or lower (319):
RGD1561181, Ldhal1, Uso1, Atp5mc2, Rdh16, Clu, Dnajb9, Lgals3bp, Adipor2, Creg1, Tst, Cfl1, Depp1, Ppie, Atp1b1, Adhfe1, Rpl10a, Hmga2, Hspa5, Ddc, Wbp1l, Septin9, Pgap6, Dnase1l3, Tpst2,
Acox2, Acaa2, Cul3, Atp5mc1, Apoa5, Ubl3, Plac8, Apoc1, Slc25a25, Lhpp, Adtrp, Slc22a1, Acadl, Atp2b1, RT1-Da, G0s2, Dram2, Tent2, Rnf128, Ang, Vdac2, Nr1h4, Med23, Smim7, Fbxo9,
Asic3, Cxxc5, Pxmp4, Ndufb11, Napa, Ahcy, Sypl1, Rps19, Cmtr1, Guk1, Gusb, Nipsnap1, Csad, St3gal6, Tars1, Cyp2c22, Slc34a2, Stac3, Pecr, Rps11, Tmem135, Copz1, Psmb3, Nt5e, Ppcs,
Cideb, Mrpl30, Fads1, Os9, Atosb, LOC100910973, Dpp4, Fabp7, Fam120a, Znrf1, Eif4a1, Mif, Ubr7, Serpina3m, Mrpl15, Cyp2f4, Rnaset2, Cd14, Serpina11, Ndufa3, Csrp1, Zfp36l1, Nudt4, Rps10, Hao2,
Ppdpf, Mgst1, Papss2, Nop9, Kat2b, Plpbp, Calm2, Psme2, Psma2, Eif4e2, Trap1, Diaph1, Rpp30, Pfkfb1, RGD1309362, Kynu, Cyp2a2, Npc2, Lrp1, Litaf, Txndc15, C2, Sert1, Pigu, Smpd1,
Serping1, Rps8, Atp6v0b, Atp5f1d, Cbs, Abcc6, Fads2, Pttg1ip, Prodh2, Ctsh, Golga7, Chka, Anpep, Psme4, Hprt1, Tmed9, Ppp4r3a, Papolb, Pgk1, Stmp1, Rpl29, Nrep, Sumo3, Cd74, Slc66a2,
Msl2, Mpdu1, Slco2b1, Abcb11, Dab2ip, Acat1, Eif5b-ps1, Acta2, Cept1, Eif2s1, Gbe1, Hmgn1, Crot, Dexi, Avpr1a, Rpl10, Insig2, Plpp3, Slc25a30, Rps3a, Puf60, LOC302085, Prodh1, Cpt2, LOC690768,
Crem, Cavin3, Id2, Lman1, Pgrmc2, Nqo1, Usp47, Nob1, Gstt3, Rhot1, Adi1, Chkb, Marchf6, Pts, Cp, LOC120101643, Ephx1, Stmn1, Cela1, Nit1, Slc16a1, Agpat2, Cops4, Irf9, Selenop,
Gjb1, UGT1A6, RT1-DMb, Helz2, Ehhadh, HSD3B, Ctdsp1, Apoe, Sf3b2, Notch2, Ankrd13c, Ldha, Tbce, Rps20, Rad23b, Khk, Acadvl, Lrp6, Hectd1, Ccl6, Tmed10, Nedd4l, Ly86, Psmc2, Inhbe,
Tmem176a, Sigmar1, Abhd2, Psma5, Atp5mc3, Cmbl, Hexa, Psme1, Akr1a1, Cxcl9, Rpl6, Ndufb8, C1qc, Dgat2, Son, Azgp1, RGD1563521, Pon2, Cxcl12, Nfe2l2, Akap17a, Carhsp1, Cdc50a, Rcl1, Rps6,
Txn1, Asgr2, Pah, Cox5a, Pgls, Cth, Tyrobp, Srd5a1, Aif1, Fabp1, Psmc5, Ppp1r3c, Wfdc2, Laptm4b, Sdhb, Pxmp2, Psmb10, Hadhb, Tomm20, Bola1, Cyp3a18, C1qb, Cyp4f6, Msrb1, Shfl,
Baat, Bsg, Btg2, Ndufs7, Dars1, Pigr, Ube2l6, Osgin1, Fetub, Cpb2, Nr1h3, Plbd2, Slc22a7, Pon1, Clpx, Vkorc1, Pnrc1, Ei24, G6pc1, Psmb9, Scarb1, Gckr, Rnase4, Rsl1d1, Rbp1,
Ndufb5, Slc22a18, Vmp1, Kctd6, Gsap, Hrg, Tmed7, Eef2, Tubb4b, Samm50, Htra1, Suclg1, C1qa, Fmo1, Rpl12, Acadm, Fahd1, Psmd2, Rps15
